LJP005 HCC515 24H-PIK-93-10
Homo sapiens, Enrichr library LINCS L1000 Chem Pert

Set type: genes differentially expressed after treatment with a drug or compound
Resource: https://clue.io/

Up-regulated or higher (59):
- AGR2 (anterior gradient 2, protein disulphide isomerase family member)
- AMIGO2 (adhesion molecule with Ig like domain 2)
- ARMCX6 (armadillo repeat containing X-linked 6)
- ATF4 (activating transcription factor 4)
- C1RL (complement C1r subcomponent like)
- CCP110 (centriolar coiled-coil protein 110)
- CD55 (CD55 molecule (Cromer blood group))
- CDK2AP2 (cyclin dependent kinase 2 associated protein 2)
- CDKN1C (cyclin dependent kinase inhibitor 1C)
- CRLF1 (cytokine receptor like factor 1)
- CTSA (cathepsin A)
- DNAJC12 (DnaJ heat shock protein family (Hsp40) member C12)
- DUSP4 (dual specificity phosphatase 4)
- DUSP6 (dual specificity phosphatase 6)
- EIF2AK3 (eukaryotic translation initiation factor 2 alpha kinase 3)
- ENTPD4 (ectonucleoside triphosphate diphosphohydrolase 4)
- ETV1 (ETS variant transcription factor 1)
- FAM13B (family with sequence similarity 13 member B)
- FGFR2 (fibroblast growth factor receptor 2)
- FOXO1 (forkhead box O1)
- GAB2 (GRB2 associated binding protein 2)
- GDE1 (glycerophosphodiester phosphodiesterase 1)
- HSBP1 (heat shock factor binding protein 1)
- IDS (iduronate 2-sulfatase)
- LDLR (low density lipoprotein receptor)
- LETMD1 (LETM1 domain containing 1)
- MAGEA3 (MAGE family member A3)
- MAGEA6 (MAGE family member A6)
- MINDY1 (MINDY lysine 48 deubiquitinase 1)
- NELL2 (neural EGFL like 2)
- NPIPA1 (nuclear pore complex interacting protein family member A1)
- NR3C1 (nuclear receptor subfamily 3 group C member 1)
- NR4A2 (nuclear receptor subfamily 4 group A member 2)
- NUPR1 (nuclear protein 1, transcriptional regulator)
- OSBPL1A (oxysterol binding protein like 1A)
- PBXIP1 (PBX homeobox interacting protein 1)
- PIK3IP1 (phosphoinositide-3-kinase interacting protein 1)
- PLPP2 (phospholipid phosphatase 2)
- PLSCR3 (phospholipid scramblase 3)
- POLD4 (DNA polymerase delta 4, accessory subunit)
- RAB31 (RAB31, member RAS oncogene family)
- RABAC1 (Rab acceptor 1)
- RSRP1 (arginine and serine rich protein 1)
- SAT1 (spermidine/spermine N1-acetyltransferase 1)
- SERINC3 (serine incorporator 3)
- SEZ6L2 (seizure related 6 homolog like 2)
- SFTPA2 (surfactant protein A2)
- SFTPB (surfactant protein B)
- SFTPC (surfactant protein C)
- SFTPD (surfactant protein D)
- SHANK2 (SH3 and multiple ankyrin repeat domains 2)
- SNHG32 (small nucleolar RNA host gene 32)
- SPATA20 (spermatogenesis associated 20)
- STX1A (syntaxin 1A)
- SYT17 (synaptotagmin 17)
- TCTA (T cell leukemia translocation altered)
- TSC22D3 (TSC22 domain family member 3)
- WIF1 (Wnt inhibitory factor 1)
- WIPI1 (WD repeat domain, phosphoinositide interacting 1)

Down-regulated or lower (100):
ABCE1, AEBP1, AK4, AKAP12, ALOX15B, ANP32E, ASF1B, ASPM, ASRGL1, ATAD2, AURKA, BARD1, BUB1, CCNA2, CCNB2, CDC25A, CDC6, CDCA4, CDK1, CDKN3, CENPU, CEP55, CSE1L, CSRP2, CSTA,
CXCL14, CXCR4, DLGAP5, DTL, EZH2, FABP5, FEN1, GINS1, GINS2, H2AX, HELLS, HMBS, HMGB2, HSPA4L, ID4, IGFBP3, KIF11, KIF15, KIF20A, KIF23, KLK5, KPNA2, LMNB1, LYZ, MCM10,
MCM2, MCM3, MCM4, MCM5, MCM6, MCM7, MELK, MKI67, MMP12, MRTO4, MSH6, MYBL2, MYLK, NASP, NCAPD3, NCAPG, NCAPG2, NSD2, OLFM4, PAICS, PBK, PDZK1, PLA2G2A, PODXL, POLD2,
PRC1, PRPF4, PTGDS, RARRES2, RFC3, RRM1, RRM2, SHCBP1, SLC16A1, SMC2, SOX9, SPARCL1, SPON1, SUV39H1, SUZ12, TIMELESS, TLCD3A, TMPO, TNC, TOP2A, TPX2, TUBB4B, VRK1, ZFP36L2, ZWINT
